Gene list: Cetirizine
Species: Homo sapiens
Database: Harmonizome dataset DeepCoverMOA Drug Mechanisms of Action
Description: A member of the class of piperazines that is piperazine in which the hydrogens attached to nitrogen are replaced by a (4-chlorophenyl)(phenyl)methyl and a 2-(carboxymethoxy)ethyl group respectively. (Chemical Entities of Biological Interest Ontology, CHEBI_3561)
Link: https://pubchem.ncbi.nlm.nih.gov/compound/2678
Set type: drug perturbation
Association: gene-small molecule associations by differential expression of gene following small molecule perturbation
Measurement: protein expression by mass spectrometry

High expression (100):
MYBPC2, KLHDC3, C12orf60, HTT, WWC3, KMT2B, FASTKD3, DNAH6, CCNYL1, RPS21, SARDH, RBP7, CEP295, FDFT1, NPHP3, ZNF697, ZNF286B, CD81, BET1, ARHGEF35, GAREM1, PCSK6, YBX3, DISP1, BRCC3,
LPIN2, CLCN5, OGG1, METAP2, PLEKHM1, DPH6, NFYA, CAV2, SUMO1, PIP, PSMG1, SLC3A2, SH3YL1, HMGB2, TNFRSF6B, ZBTB11, VWA5B2, SYTL2, MKRN1, BCORL1, TSN, H2AC25, CRY2, UBE2A, PPP1R15B,
AGFG1, RANBP17, TRABD, SETD9, HAPLN3, AGTRAP, PIAS3, VPS26A, SET, AP1S2, STING1, SPEG, IDH3G, PRAME, ERN1, RPL37A, GREB1, AIRIM, CHCHD6, WDFY3, WDR90, HNRNPA2B1, TTN, CHST3, GCAT,
PRDM11, PMFBP1, SLC29A1, LRRC7, NAF1, REEP1, RHBDD2, PGPEP1, POLR1D, MTCH2, CARNMT1, MAN2B2, PRKAA2, EPC1, CKS2, DEPDC1B, FOXD2, TIMM10B, PRKACB, LBR, PTBP1, HYLS1, BSG, CCAR2, AZGP1

Low expression (100):
MYH1, ZBTB4, CDK3, MTSS2, NR4A1, USP43, ZNF483, PRDM16, CRELD2, LYPD3, TTC9, PXMP4, IFI30, HNRNPK, IGFN1, TMEM87B, PEX2, SH3RF2, DBNL, ATXN1L, ZKSCAN8, MCRS1, TMOD1, DNAL4, NSUN4,
NOTCH3, ARL13B, DOLPP1, BLTP1, ZDBF2, TMEM39A, MAPK8IP3, PSEN2, GPATCH3, MAP2, TIGD2, HNRNPU, DST, RNF126, DPYD, COMMD5, USP27X, TMEM102, HSPG2, STEAP2, SYT7, WDR54, ERCC6L2, LRRC58, DUOX1,
BTG3, FGFR1, NPM3, BDH2, CEP112, UNKL, TMCO4, EEF1A1, TNNC2, TTC3, PRKCG, CHST14, APBB1, P2RX4, ASB13, CUX1, GALNT6, TMEM263, CD82, ZDHHC2, C4orf33, HECW1, PCYT1A, PEF1, RNF135,
AKNA, FBXL15, SP140, CHRD, CDIPT, APBA3, KBTBD11, ZDHHC12, DESI2, CRELD1, SYNGAP1, SLF2, ARMC5, FANCC, HOXA7, DENND3, CLCN2, ZNF691, RFX7, MID2, BORCS7, PLPP6, JRKL, MRPL12, KLHL8
